Organism: Homo sapiens
Source: Harmonizome dataset CM4AI KOLF21J CRISPRi Gene Perturbation Atlas
Set type: gene perturbation
Association: gene-gene perturbation associations by differential expression of gene A following perturbation of gene B
Measurement: gene expression by RNA-seq

Increased expression (233):
COL19A1 GPR179 BEAN1 CFAP52 SPDYE2B FBLN5 SLX1A FMR1NB TLR1 CAMK2B PIGZ SV2C ISM2 SRRM5 PLA2G4D APOB FMO3 KCNE1 EIF4E1B SPATA46 SEMG1 CPLX1 ASB15 UBA7 IZUMO3
KLRK1 TMEM176B EPPIN OCM2 NR1H4 MS4A4E PTK6 HLF WNT8B LONRF3 HLX TMEM225 MUC6 TNFRSF13B PKP1 ZNF467 NPSR1 REN OLIG1 RASSF10 SIGLEC9 TUBB1 TUBB8 ADAD2 PAX9
TNFAIP3 GIMAP4 CASP4 DDN TBX15 PTGER2 TPSD1 CA7 EPB42 GIMAP2 CFHR3 CTXND1 UNC93A ROPN1L ST6GALNAC1 TAS2R60 C2orf72 SCEL CXCL13 DNAAF1 TMEM40 SQOR HTD2 SPAAR H3-7
AKAIN1 SEPTIN12 MAJIN TEKTIP1 MSANTD5 DEPP1 TCIM XKRX SLC22A8 RNF183 PCDHB13 PTPRH DTHD1 IL36G OR2A1 DNMT3L HHEX SPDYE6 FPR3 ZNF280A VSX2 COX8C PNPLA1 PLEK2 FGFBP2
SBSN BMI1 IL6 CATSPER3 FCGR2A HNF4A LYL1 SLC4A1 ARL13A MAGEB17 BOLL PTGDS POU3F2 DDX4 CRYBA1 PDCD1LG2 POTEI CDH17 OR56B1 NR5A1 RERGL LAMP5 MORC1 CABP7 KLF2
KCNN4 KLF1 TEX19 ABCC11 CYSLTR1 BTNL3 TNR RAB40AL CHRNA6 SVOP EXTL1 CCL25 ITGB7 LRRC43 SLC38A3 B3GNT9 LOXL4 DBH CHST5 PRG2 PPP1R3G FGF9 GALNTL5 BMP3 CFP
PRDM16 GRIN2C ITGAM TAS2R19 ATOH8 TMEM132C MB CYP2D6 ZNF829 HMGB4 CXorf58 PLA2G5 IL18RAP MMP19 SLC8A3 CEACAM20 OR4M2 ALDH1L1 SESN1 RBM18 PNMA8C PKLR PRSS35 COL8A2 POU5F2
FADS6 CCK MAGIX GRIN3B TNS1-AS1 SOX30 ACVR1 TMC1 HDAC9 SRPX GKAP1 ZBTB24 SLC25A51 CAPG TOP3A CNTNAP5 DCLK1 PPP1R10 DHFR2 FOS SHISAL2B CUX1 HARS2 RINT1 ZNF2
PAPSS2 SLC12A4 NSD1 SLC25A18 HIPK1 CD68 TRO ABI2 GTF2H3 ETFA ZBTB48 C8orf33 DCTN5 DDX6 AMH PTCD3 RNLS NEURL2 PVR PRR19 RIC1 DYNLRB1 C5orf24 LMBR1L LOC122455342
PIGT BLTP1 ZC3HAV1L RUMY2 FEZ1 TUBB2B PCLO RAB17

Decreased expression (99):
- TFAP2E (transcription factor AP-2 epsilon)
- PROK2 (prokineticin 2)
- JPH2 (junctophilin 2)
- PSORS1C2 (psoriasis susceptibility 1 candidate 2)
- IFI27 (interferon alpha inducible protein 27)
- RBM46 (RNA binding motif protein 46)
- CRIP2 (cysteine rich protein 2)
- LOC107986837 (uncharacterized LOC107986837)
- MC1R (melanocortin 1 receptor)
- EPX (eosinophil peroxidase)
- SNTN (sentan, cilia apical structure protein)
- MANSC4 (MANSC domain containing 4)
- LEF1 (lymphoid enhancer binding factor 1)
- DNAI1 (dynein axonemal intermediate chain 1)
- CRIP1 (cysteine rich protein 1)
- SLC10A4 (solute carrier family 10 member 4)
- VENTX (VENT homeobox)
- PPBP (pro-platelet basic protein)
- DCST1 (DC-STAMP domain containing 1)
- EQTN (equatorin)
- CD101 (CD101 molecule)
- DNAH8 (dynein axonemal heavy chain 8)
- SAPCD1 (suppressor APC domain containing 1)
- VWF (von Willebrand factor)
- H4C12 (H4 clustered histone 12)
- GABRR1 (gamma-aminobutyric acid type A receptor subunit rho1)
- SERPINA5 (serpin family A member 5)
- ERICH6B (glutamate rich 6B)
- FBXO40 (F-box protein 40)
- KLF5 (KLF transcription factor 5)
- GARIN1A (golgi associated RAB2 interactor 1A)
- SMIM45 (small integral membrane protein 45)
- TF (transferrin)
- CATSPERT (catsper channel auxiliary subunit tau)
- PLPP4 (phospholipid phosphatase 4)
- GPR146 (G protein-coupled receptor 146)
- EBF3 (EBF transcription factor 3)
- S100A6 (S100 calcium binding protein A6)
- FAM216A (family with sequence similarity 216 member A)
- N4BP2L1 (NEDD4 binding protein 2 like 1)
- CRYL1 (crystallin lambda 1)
- SETMAR (SET and mariner transposase domain methyltransferase)
- TRIM59 (tripartite motif containing 59)
- NOSIP (nitric oxide synthase interacting protein)
- SPDYE10 (speedy/RINGO cell cycle regulator family member E10)
- CELA2B (chymotrypsin like elastase 2B)
- PDE11A (phosphodiesterase 11A)
- RCBTB1 (RCC1 and BTB domain containing protein 1)
- COQ4 (coenzyme Q4)
- HSPA2 (heat shock protein family A (Hsp70) member 2)
- GSDME (gasdermin E)
- PARP11 (poly(ADP-ribose) polymerase family member 11)
- CNBD2 (cyclic nucleotide binding domain containing 2)
- EBF1 (EBF transcription factor 1)
- ITGA4 (integrin subunit alpha 4)
- CC2D1B (coiled-coil and C2 domain containing 1B)
- PFKFB1 (6-phosphofructo-2-kinase/fructose-2,6-biphosphatase 1)
- VIPR2 (vasoactive intestinal peptide receptor 2)
- SHROOM1 (shroom family member 1)
- FST (follistatin)
- CDK2AP1 (cyclin dependent kinase 2 associated protein 1)
- CHFR (checkpoint with forkhead and ring finger domains)
- DUSP23 (dual specificity phosphatase 23)
- ADGRL3 (adhesion G protein-coupled receptor L3)
- FLT3 (fms related receptor tyrosine kinase 3)
- ABI3BP (ABI family member 3 binding protein)
- EPS8 (EGFR pathway substrate 8, signaling adaptor)
- ZNF680 (zinc finger protein 680)
- LYSMD3 (LysM domain containing 3)
- ANKRD36B (ankyrin repeat domain 36B)
- FAM163B (family with sequence similarity 163 member B)
- NAA25 (N-alpha-acetyltransferase 25, NatB auxiliary subunit)
- NPIPA6 (nuclear pore complex interacting protein family, member A6)
- PANK4 (pantothenate kinase 4 (inactive))
- C7orf78 (chromosome 7 open reading frame 78)
- OPN1SW (opsin 1, short wave sensitive)
- LRRFIP1 (LRR binding FLII interacting protein 1)
- PDE10A (phosphodiesterase 10A)
- PNPLA8 (patatin like domain 8, phospholipase A2)
- TNC (tenascin C)
- SYBU (syntabulin)
- THOC2 (THO complex subunit 2)
- ATP1B1 (ATPase Na+/K+ transporting subunit beta 1)
- MKRN2OS (MKRN2 opposite strand)
- ENTPD1 (ectonucleoside triphosphate diphosphohydrolase 1)
- BICD2 (BICD cargo adaptor 2)
- DSTYK (dual serine/threonine and tyrosine protein kinase)
- RAB3D (RAB3D, member RAS oncogene family)
- TOX (thymocyte selection associated high mobility group box)
- ERVH48-1 (endogenous retrovirus group 48 member 1, envelope)
- ZNF234 (zinc finger protein 234)
- POU3F1 (POU class 3 homeobox 1)
- ELAVL2 (ELAV like RNA binding protein 2)
- RNF169 (ring finger protein 169)
- MSL3 (MSL complex subunit 3)
- VPS54 (VPS54 subunit of GARP complex)
- CCT3 (chaperonin containing TCP1 subunit 3)
- ARNT (aryl hydrocarbon receptor nuclear translocator)
- HYLS1 (HYLS1 centriolar and ciliogenesis associated)

Gene set: FOXP2
forkhead box P2. This gene encodes a member of the forkhead/winged-helix (FOX) family of transcription factors. It is expressed in fetal and adult brain as well as in several other organs such as the lung and gut. The protein product contains a FOX DNA-binding domain and a large polyglutamine tract and is an evolutionarily conserved transcription factor, which may bind directly to approximately 300 to 400 gene promoters in the human genome to regulate the expression of a variety of genes. This gene is required for proper development of speech and language regions of the brain during embryogenesis, and may be involved in a variety of biological pathways and cascades that may ultimately influence language development. Mutations in this gene cause speech-language disorder 1 (SPCH1), also known as autosomal dominant speech and language disorder with orofacial dyspraxia. Multiple alternative transcripts encoding different isoforms have been identified in this gene.[provided by RefSeq, Feb 2010] (NCBI Entrez Gene Database, 93986)
